NCAPG
Homo sapiens, CM4AI KOLF21J CRISPRi Gene Perturbation Atlas, Harmonizome

Up-regulated genes (93):
H2AC14, ACOT2, PYROXD1, TRAK2, SHFL, MYBL1, OMG, CREB5, EXOC8, FGFRL1, FGF2, ZFYVE16, TACC1, CLP1, FDXR, POLN, RNF103, ZNF514, MPZ, ZNF827, PCNX3, PLD1, DCDC2, HEATR4, CCDC146,
HSPA5, ALPL, CECR2, RNF207, STX5, SYT2, FADS3, BIN3, CZIB, IFI27L2, SLC27A5, UPP1, SLC25A6, KBTBD11, ITGA3, FDX2, SLC9A9, CYTH2, CAPZA2, PABPC5, PIP4K2C, FMN1, SYT12, SNRPA1, ENO4,
TRIM33, COL9A3, TBC1D10A, WIZ, IQCH, CD2BP2, ZBTB41, BDH1, BNIP1, ZNF136, SEC14L4, AHCYL1, RFX2, XRCC1, MMP24OS, PPP1R12C, POMGNT1, PGK1, MYO1B, VWC2L, IPPK, APAF1, PLGRKT, ZYG11A, SLCO5A1,
CCDC12, OLAH, KCTD5, RTN4IP1, PDGFRL, THRB, SYNGR3, GOLGA6L9, PPIL2, RTL8B, CORO2B, MBOAT7, CPXM2, CHRNA4, MCM9, GPR160, ANKRD29, AK3
